Integrated Screen Leads Pediatric GSE126489 1
Homo sapiens, Enrichr library RNAseq Automatic GEO Signatures Human

Study: GSE126489
Set type: genes differentially expressed between conditions of a GEO RNA-seq study

Up-regulated or higher (250):
SLC7A11, OR14L1, PRELID2, GP9, CCNJL, RHEBL1, TESPA1, TTLL10, ZNF827, OLFM5P, LIN28B, RP11-142C4.5, COL6A4P2, PTGS2, GAS2, PPP1R12A, ABI2, ARRB1, LIPH, GADD45A, KLHL6, LEPROT, GOLIM4, SLC9A9, ACVR1,
TNIK, PRF1, PLCG2, VSIG2, ARL5AP2, PTPN13, BNIP3L, NAB2, ATP2C1, C12orf42, PHC1P1, TCHHL1, GAL3ST4, DMTN, CCRL2, STAP1, LCN2, NLGN1, RFX3, BIRC3, RP11-142C4.4, KCNK17, RIPOR2, MTHFD2, CTSK,
NELL2, GFI1B, ANXA9, CAPN14, FAM171B, MARCHF6, C1R, AKAP19, SELL, OGA, NTRK1, ARHGAP22, CCDC180, ADAMTS3, UBE2R2, ELMO1, ANXA3, CTNND1, VAMP4, PHC1, SMPDL3B, FHL2, PELI1, DNAJC12, PTGDR2,
CXCL3, RP11-1280N14.3, TMEM150C, RAP1B, LRRC56, SESTD1, IFI16, KRT8P47, BMP2K, GCSAML, MMRN1, NBAS, PRDX1P1, STX17, TRIM58, CDC42BPG, TNFRSF18, KLHL5, AC108463.2, MTSS1, PGBD1, NYAP1, ZC3H11A, RRAS2, CPA3,
FCHO2, SUGT1P1, OR2L1P, AGGF1P2, DLC1, RHOH, BTN3A3, PLEKHA6, HECTD2, MAST4, CLSTN3, PKIA, B3GNT2, YPEL5, CFAP210, GYS2, RHOBTB3, MBOAT2, ASS1P1, S100Z, CLK3P2, SNHG33, CTSLP1, ICA1, CAPN1,
INKA1, RP11-211A18.2, DNAJC6, HEMGN, SLC4A5, NAT8B, ELAPOR2, AC019185.2, GLYATL1P1, DLG2, ZNF496, PIM1, YAP1P1, CDC42BPA, LRRC8B, NUTM2D, PSAP, PEX1, LPAR5, RPL7P36, CTDSP2, ELOVL7, SVOPL, MYCN, PACS1,
ST8SIA6, CSRNP1, TIE1, GJA4, EXOC6B, ING4, TRIM10, HMGB1P35, AMPD2, AP000769.1, PIP5K1B, BIRC2, SNCA, TTC32, STAT4, RP11-361F15.5, SPX, GMPR, WDR48, NFKBIZ, C1orf116, RP11-23J9.6, PAPSS2, SELP, YAP1,
PTH2R, DMXL1, ASS1P10, ZNF512, EPB41L5, PRKCQ, CSF1, RAB30, AC092646.1, GJB5, INPP5B, CDK17, TRIM15, IMPG2, CARMIL1, SPARC, CNRIP1, DUSP8P5, PIK3CA, MAML3, RP11-411B6.6, HPSE2, SOS1, RP11-23J9.7, CTB-78O21.1,
FRAS1, STK40, HES1, FAM151A, PAQR3, ATF6, TMCC2, PLCH1, RAB38, CRBN, KCNK16, COL5A2, EPAS1, TMBIM1, TAL1, CCL4, SINHCAF, PLXNA4, EPS15, OR2W3, C3orf86P, SVIP, XIRP2, SPRY1, CHRM3,
UBE2FP1, CPLANE1, ADCY6, NME8, AC055733.1, EVA1B, MPL, NFIB, INPP1, BCAT1, SDAD1P1, ZBTB26, TFDP2, ZC3H12C, AL078584.1, PHF21A, EPB41, IQSEC3, PPBPP2, ESAM, TMEM237, PSD2, CAPN11, ZC3HAV1, APLF

Down-regulated or lower (249):
MT1F, MTF1, SLC2A5, INTS10, GPC1, RAB27A, DNAJB5, SLC22A16, RNASET2, RAB39A, S100A8, PRRG4, CSGALNACT1, SERINC2, PRELID1, ZC3H12D, AC006946.12, LACTB2, SSH3, ELANE, ALDH1L2, PHF10, COL27A1, SPON2, ZNF516,
IL1RN, NUDT7, RFX8, PRELID2P1, KCNG1, HNMT, TCP1, VDAC3, FN1, RUNX2, MT1E, AZU1, WNT6, CAT, TRNP1, HGH1, NUDT8, FDPSP7, NEIL3, VENTX, CDC20, KCNA3, GAL, SH2B2, THBS4,
SERPINB8, CLMB, PHACTR3, PIWIL4, PLEKHN1, TMT1B, SERPINA1, LYST, STX8P1, LDHAP2, HAL, TUBA1B, PGAM1, IFI30, ASXL2, PINX1, CES1, TNFRSF10B, SQOR, ANXA2, DTX4, HSPE1, HOXA7, RP11-1277A3.2, MNDA,
SIRPA, EPB41L3, ZNF438, RP11-353N4.5, RP11-212F11.1, AAK1, FTOP1, IMPA2, TYSND1, KCNN2, UNC93B1, ITPR3, SIRPD, MICOS10, KBTBD11, DNAAF5, ATP8B3, EBF3, PRDX2, VAV2, INAVA, MPC1, MS4A7, GRPEL1, CTD-2036J7.1,
ENO1, ZNF618, BICDL1, RP4-576H24.4, F3, TUBB, TONSL, MT1G, CPNE7, SIRPB1, RHPN1, TUBA1C, TRIM59, GAS7, PRKDC, HOXA9, PMCH, LRP3, GRAMD1B, ESCO2, IL17RA, HNRNPU, S1PR3, SNRPG, ZFP92,
CLTCL1, GPR132, PIK3CD, EFHD2, CLCF1, RP1-13D10.3, ASCL2, SASH1, P2RY2, FAM27B, SERPINB10, AHNAK, SOWAHD, ERLIN2, ACP3, DDX10P1, DARS2, CDYL2, FAM20C, RAB17, TUBB4B, MYO7A, TASL, KASH5, LAMP5,
NAAA, CAMKV, TLR2, KIF20B, BRCC3P1, BEX1, MBNL1, TPD52, TMEM121B, PRTN3, AC000081.2, RRM1, PRDX3, MRPL18, PLA2G2C, ERLIN1, NCS1, MKI67, ITGA7, TSHR, AXIN2, PTGER2, HAAO, PNMA6A, FUT4,
CAMK2D, HSPA4L, DPYSL3, NOP16, TRIP6, ACY1, ADRB2, LILRB1, TNS3, MS4A14, ELOVL3, CRYBG1, TOMM6, GARNL3, HENMT1, VIT, CHI3L1, SPRY4, OXER1, IGF2R, RNASE3, TTC7A, TGM5, LYZ, CPM,
TEAD3, S100A9, NDUFB9, MRPS5, HSPD1, MYBPH, RNF175, NDC1, CD1D, RPP25, SOX5, MARCO, CFAP100, PTPRJ, TSHZ3, TNFSF14, LILRA1, RNASE2, OGDHL, SIRPB2, GEN1, GABPB2, PPFIBP2, NLN, PDLIM1P4,
IRF8, NANOS1, IRX3, ANLN, TNFRSF1B, RHOU, CBR1, CEBPA, MRAS, CDCA2, IL31RA, LDHA, MPP3, RP4-576H24.2, SRGN, B3GALNT2, AC006538.4, ADRA2C, SLC37A2, CEP55, RP5-862P8.2, AK2, KLF4, NLRP3
